Organism: Homo sapiens
Source: Enrichr library LINCS L1000 Chem Pert
Set type: genes differentially expressed after treatment with a drug or compound
Resource: https://clue.io/

Up-regulated or higher (89):
AASS, ADCY2, ADH5, AKR1B1, AKT1, AP2S1, APBB2, APC2, APOA1, APOE, ARHGAP33, ARHGAP35, ASRGL1, ATP2B3, BRAP, CACNG4, CARMIL1, CCDC144A, CCR9, CD44, CDKN2D, CENPS, CEP72, CEP76, COCH,
COLGALT2, COLQ, CPD, DCAF11, DGCR6L, DLEC1, DYNC1LI2, EN1, ERAL1, ERG, EZH2, FAIM, FBXL12, GHR, GNL2, GPR22, GRN, GTF2H3, HBS1L, HDGFL3, HEBP1, HEMK1, HLF, HLTF, HNRNPAB,
HOMER2, HSD17B11, HYMAI, IGFBP1, IL27RA, ITGA2, JPT2, KCNJ12, LAP3, LIMCH1, MNAT1, NKAPD1, NOL7, NPHP4, NR0B1, NR0B2, PAX4, PLCE1, PLS1, PPP1R14B, PRY, RBM15B, RHOV, RNH1, RPA1,
SHTN1, SIRT3, SLC25A13, SMNDC1, STIMATE, TCP11L1, TLCD3A, UBE2C, UBQLN2, UTP14A, UTP25, XK, ZC3H7B, ZNF148

Down-regulated or lower (29):
- ACOT7 (acyl-CoA thioesterase 7)
- ADAMTS2 (ADAM metallopeptidase with thrombospondin type 1 motif 2)
- AGPAT4 (1-acylglycerol-3-phosphate O-acyltransferase 4)
- AMDHD2 (amidohydrolase domain containing 2)
- APAF1 (apoptotic peptidase activating factor 1)
- ASB1 (ankyrin repeat and SOCS box containing 1)
- C2 (complement C2)
- CASP3 (caspase 3)
- CCDC33 (coiled-coil domain containing 33)
- CETN3 (centrin 3)
- CHIC2 (cysteine rich hydrophobic domain 2)
- CHL1 (cell adhesion molecule L1 like)
- CNIH1 (cornichon family member 1)
- DAXX (death domain associated protein)
- ELMO1 (engulfment and cell motility 1)
- EML3 (EMAP like 3)
- GABRR2 (gamma-aminobutyric acid type A receptor subunit rho2)
- GRK3 (G protein-coupled receptor kinase 3)
- HLA-DRA (major histocompatibility complex, class II, DR alpha)
- HSPH1 (heat shock protein family H (Hsp110) member 1)
- MELK (maternal embryonic leucine zipper kinase)
- OXCT1 (3-oxoacid CoA-transferase 1)
- POP4 (POP4 ribonuclease P/MRP subunit)
- PSME2 (proteasome activator subunit 2)
- SBSPON (somatomedin B and thrombospondin type 1 domain containing)
- SCP2 (sterol carrier protein 2)
- SESN1 (sestrin 1)
- ZNF862 (zinc finger protein 862)
- ZNF91 (zinc finger protein 91)

Gene set: CPC012 A375 6H-BRD-K61717269-10.0
